Gene set: CPC001 HA1E 6H-rs 17053 hydrochloride-10.0
Species: Homo sapiens
Database: Enrichr library LINCS L1000 Chem Pert
Set type: genes differentially expressed after treatment with a drug or compound
Resource: https://clue.io/

Up-regulated or higher (96):
- ITGB3 (integrin subunit beta 3)
- APOOL (apolipoprotein O like)
- PTK2B (protein tyrosine kinase 2 beta)
- RMC1 (regulator of MON1-CCZ1)
- ITGA7 (integrin subunit alpha 7)
- PVR (PVR cell adhesion molecule)
- ITPK1 (inositol-tetrakisphosphate 1-kinase)
- TMEM50A (transmembrane protein 50A)
- ARHGAP33 (Rho GTPase activating protein 33)
- GYS1 (glycogen synthase 1)
- NPBWR2 (neuropeptides B and W receptor 2)
- TCF12 (transcription factor 12)
- ALX3 (ALX homeobox 3)
- GP9 (glycoprotein IX platelet)
- DSG2 (desmoglein 2)
- NRTN (neurturin)
- PMPCA (peptidase, mitochondrial processing subunit alpha)
- GUCY1B1 (guanylate cyclase 1 soluble subunit beta 1)
- TRIM13 (tripartite motif containing 13)
- FCGR2A (Fc gamma receptor IIa)
- SNCA (synuclein alpha)
- GUCY1B2 (guanylate cyclase 1 soluble subunit beta 2 (pseudogene))
- CYP3A43 (cytochrome P450 family 3 subfamily A member 43)
- DPT (dermatopontin)
- PRX (periaxin)
- SPINK2 (serine peptidase inhibitor Kazal type 2)
- HNRNPH2 (heterogeneous nuclear ribonucleoprotein H2)
- HFE (homeostatic iron regulator)
- ARHGAP19 (Rho GTPase activating protein 19)
- RARB (retinoic acid receptor beta)
- CCL25 (C-C motif chemokine ligand 25)
- ZSCAN32 (zinc finger and SCAN domain containing 32)
- KLHL9 (kelch like family member 9)
- NOTCH1 (notch receptor 1)
- CLTA (clathrin light chain A)
- PRDM5 (PR/SET domain 5)
- ABI2 (abl interactor 2)
- OAT (ornithine aminotransferase)
- DNASE1L2 (deoxyribonuclease 1 like 2)
- RASGRF1 (Ras protein specific guanine nucleotide releasing factor 1)
- IGHM (immunoglobulin heavy constant mu)
- UBE2C (ubiquitin conjugating enzyme E2 C)
- CTF1 (cardiotrophin 1)
- GGTLC1 (gamma-glutamyltransferase light chain 1)
- DLEC1 (DLEC1 cilia and flagella associated protein)
- PNLIPRP2 (pancreatic lipase related protein 2 (gene/pseudogene))
- ADAM11 (ADAM metallopeptidase domain 11)
- ACOX1 (acyl-CoA oxidase 1)
- ARHGAP22 (Rho GTPase activating protein 22)
- TGM2 (transglutaminase 2)
- CAPN1 (calpain 1)
- EPS8 (EGFR pathway substrate 8, signaling adaptor)
- PMP22 (peripheral myelin protein 22)
- ATP6V0E1 (ATPase H+ transporting V0 subunit e1)
- CHRDL1 (chordin like 1)
- MTCL1 (microtubule crosslinking factor 1)
- CHKB (choline kinase beta)
- HSD17B11 (hydroxysteroid 17-beta dehydrogenase 11)
- RPL18 (ribosomal protein L18)
- IL12A (interleukin 12A)
- NOL3 (nucleolar protein 3)
- COL1A1 (collagen type I alpha 1 chain)
- ASRGL1 (asparaginase and isoaspartyl peptidase 1)
- RNF34 (ring finger protein 34)
- CBLL1 (Cbl proto-oncogene like 1)
- MVB12B (multivesicular body subunit 12B)
- TANC2 (tetratricopeptide repeat, ankyrin repeat and coiled-coil containing 2)
- CEP76 (centrosomal protein 76)
- EN1 (engrailed homeobox 1)
- NPY4R (neuropeptide Y receptor Y4)
- BTF3P11 (basic transcription factor 3 pseudogene 11)
- INVS (inversin)
- ALOX5AP (arachidonate 5-lipoxygenase activating protein)
- IFT74 (intraflagellar transport 74)
- ATXN2L (ataxin 2 like)
- ST3GAL6 (ST3 beta-galactoside alpha-2,3-sialyltransferase 6)
- CYSLTR2 (cysteinyl leukotriene receptor 2)
- CA4 (carbonic anhydrase 4)
- ATP2A3 (ATPase sarcoplasmic/endoplasmic reticulum Ca2+ transporting 3)
- ALG8 (ALG8 alpha-1,3-glucosyltransferase)
- CIZ1 (CDKN1A interacting zinc finger protein 1)
- PRPF18 (pre-mRNA processing factor 18)
- ITPR2 (inositol 1,4,5-trisphosphate receptor type 2)
- TM9SF1 (transmembrane 9 superfamily member 1)
- TALDO1 (transaldolase 1)
- TM2D3 (TM2 domain containing 3)
- SLC29A1 (solute carrier family 29 member 1 (Augustine blood group))
- AP2S1 (adaptor related protein complex 2 subunit sigma 1)
- DEFB1 (defensin beta 1)
- CLEC11A (C-type lectin domain containing 11A)
- CCDC144A (coiled-coil domain containing 144A)
- NR2F6 (nuclear receptor subfamily 2 group F member 6)
- PLS1 (plastin 1)
- HDAC6 (histone deacetylase 6)
- ALDH7A1 (aldehyde dehydrogenase 7 family member A1)
- CD209 (CD209 molecule)

Down-regulated or lower (42):
- ABCG1 (ATP binding cassette subfamily G member 1)
- ACAT2 (acetyl-CoA acetyltransferase 2)
- ACKR4 (atypical chemokine receptor 4)
- ARID1A (AT-rich interaction domain 1A)
- ARPP19 (cAMP regulated phosphoprotein 19)
- ASPH (aspartate beta-hydroxylase)
- ATP2B2 (ATPase plasma membrane Ca2+ transporting 2)
- BAP1 (BRCA1 associated deubiquitinase 1)
- BGN (biglycan)
- BIN1 (bridging integrator 1)
- BNC2 (basonuclin zinc finger protein 2)
- C11orf71 (chromosome 11 open reading frame 71)
- CAPZA2 (capping actin protein of muscle Z-line subunit alpha 2)
- CCDC25 (coiled-coil domain containing 25)
- CCNC (cyclin C)
- CDC40 (cell division cycle 40)
- CDKN2D (cyclin dependent kinase inhibitor 2D)
- CHML (CHM like Rab escort protein)
- CRNN (cornulin)
- CYP3A43 (cytochrome P450 family 3 subfamily A member 43)
- DSN1 (DSN1 component of MIS12 kinetochore complex)
- EED (embryonic ectoderm development)
- ESS2 (ess-2 spliceosome associated protein)
- FLAD1 (flavin adenine dinucleotide synthetase 1)
- GORASP2 (golgi reassembly stacking protein 2)
- GPR63 (G protein-coupled receptor 63)
- HTRA1 (HtrA serine peptidase 1)
- ITGB3BP (integrin subunit beta 3 binding protein)
- KEAP1 (kelch like ECH associated protein 1)
- KIF5B (kinesin family member 5B)
- NALF2 (NALCN channel auxiliary factor 2)
- NMT1 (N-myristoyltransferase 1)
- OPLAH (5-oxoprolinase, ATP-hydrolysing)
- OR7C1 (olfactory receptor family 7 subfamily C member 1)
- PAIP1 (poly(A) binding protein interacting protein 1)
- RGS2 (regulator of G protein signaling 2)
- SCP2 (sterol carrier protein 2)
- ST6GAL1 (ST6 beta-galactoside alpha-2,6-sialyltransferase 1)
- STK25 (serine/threonine kinase 25)
- TLR5 (toll like receptor 5)
- TMEM109 (transmembrane protein 109)
- TSKU (tsukushi, small leucine rich proteoglycan)
